CPC006 AGS 6H-geldanamycin-10.0
Homo sapiens, Enrichr library LINCS L1000 Chem Pert

Set type: genes differentially expressed after treatment with a drug or compound
Resource: https://clue.io/

Up-regulated or higher (125):
AAK1, ACP1, ACTN2, ADH1B, ADH5, AIF1, AKAP13, AKAP8L, AKAP9, AKR1C2, APEH, APOF, APOL5, ARHGEF6, ARID4B, ASRGL1, ATG4B, ATP11B, AURKA, B9D2, BSPRY, BUB1, C1orf56, C2CD5, C5,
CALM1, CAPN10, CASKIN2, CASP10, CBLL1, CCKBR, CCL25, CCR3, CD55, CD80, CDC27, CDC42, CDHR1, CDKL1, CELA2B, CENPN, CEP76, CFHR4, CHST5, CLEC4A, CNTN1, COPS7A, CRTAP, DICER1, DNAH17,
DNAH9, DNMT3L, DOCK6, DPF2, EDA2R, EDEM3, EIF3A, EIF3G, ENSA, EPAS1, EPN2, EPOR, ERG, ERGIC3, ERLIN1, FGA, FRS3, FUBP1, GADD45A, GID8, GJB3, GM2A, GOLGB1, GPRASP3, GRID2,
HADHB, HAX1, HCRTR2, HDC, HEPH, HEXA, HNRNPA3, HSP90B1, HSPH1, IGF1R, KIR3DL1, LGALS8, LINC03124, MAPKAPK5-AS1, MELK, MRM2, MTF2, NAXD, NREP, OSER1, OTOF, PDE4DIP, PGRMC1, PHGDH, PKLR,
PKP3, PLXNA1, POLD4, PPFIBP2, PRKAG2, RETREG2, RPA2, RPL18, RRP8, RTCB, SEC61A2, SIKE1, SNTB2, SOX11, SSBP2, STAMBP, SYT1, SYT11, TMEM258, TMEM39B, TPM1, UBE3B, ZNF586, ZSCAN5A, ZSWIM1

Down-regulated or lower (53):
ALOX5, AMDHD2, CFAP68, FKBP4, IL16, JADE2, CD3E, REEP5, CDC45, CAPNS1, CPOX, EXOG, AGTR2, RNF34, GTF3A, TRPM3, CPNE6, GNAI2, FN1, ATP2B1, CHIC2, RFC5, AGTR1, HOMER2, CUL4B,
DTNA, TNFRSF21, GNA15, BBS4, CACNB2, PLSCR1, HAVCR1, CHRNG, AP1M2, CIAO3, TBXA2R, KIF22, DKK3, CCNB1, PHKA1, ADSL, HEMK1, COPS8, INVS, PWP1, KDM4C, USP15, BAHCC1, ILF2, BCKDHB,
HUS1, ELAVL1, ADRA1A
